# Nafamostat (mesylate)_CHP-212

Organism: Homo sapiens
Source: Harmonizome dataset Tahoe Therapeutics Tahoe 100M Perturbation Atlas
Set type: drug perturbation
Association: gene-drug perturbation associations by differential expression of gene following drug perturbation
Measurement: gene expression by RNA-seq

Nafamostat (mesylate) perturbation in CHP-212 cell line (Tahoe Therapeutics)

Increased expression (100):
AKAP12, EIF1, RPL4, LGR5, NAMPT, FNBP1, SPTBN1, OGA, PHF3, ZFC3H1, HMGB2, PRKRIP1, RPS2, SOS1, TOP2A, TENT5A, ZNF292, ADAR, HSP90AB1, CTNNB1, RPL17-C18orf32, DST, PELI1, BNIP3L, RUNX1,
MINDY2, RAB30, ARL6IP1, GBE1, ASPM, PABPC1, PJA2, POFUT4, MYO9A, ENO1, GPC5, FNIP1, PIBF1, RB1CC1, ATM, HAND2, PLPP1, CENPF, NSUN6, SH3BP5, ZNF331, GNG2, NFKBIZ, YEATS2, NRIP1,
RBMS1, EIF4B, CAAP1, ITPRID2, RBPJ, ELL2, LGALS3BP, SP100, XRN1, SEC24B, EEF2, ADGRL2, KIF14, NR4A2, VGLL4, TAPBP, LRRFIP1, PRPF3, CSNK1A1, FTH1, EIF4H, RNF145, TNRC6B, PLAT, YTHDC1,
PLSCR1, RPS15A, NKTR, MKI67, ZNF106, RBM39, SCAF11, KIAA1217, VPS13C, DISP1, HAS2, BDKRB2, HSPD1, ANKIB1, FOXN3, MMP2, B2M, DAND5, SH3RF1, DCAF7, JMJD1C, PARP14, GOLGA4, SLC38A1, SP140L

Decreased expression (100):
- DDX1 (DEAD-box helicase 1)
- NALF1 (NALCN channel auxiliary factor 1)
- NRG1 (neuregulin 1)
- VCL (vinculin)
- LSAMP (limbic system associated membrane protein)
- EXT1 (exostosin glycosyltransferase 1)
- PRKCA (protein kinase C alpha)
- LINGO2 (leucine rich repeat and Ig domain containing 2)
- LRFN5 (leucine rich repeat and fibronectin type III domain containing 5)
- FMN1 (formin 1)
- TRIB2 (tribbles pseudokinase 2)
- HSP90B1 (heat shock protein 90 beta family member 1)
- THSD4 (thrombospondin type 1 domain containing 4)
- ZSWIM6 (zinc finger SWIM-type containing 6)
- RBMS3 (RNA binding motif single stranded interacting protein 3)
- LPIN1 (lipin 1)
- MSI2 (musashi RNA binding protein 2)
- KCNQ5 (potassium voltage-gated channel subfamily Q member 5)
- ZNF804A (zinc finger protein 804A)
- DTNA (dystrobrevin alpha)
- NPAS2 (neuronal PAS domain protein 2)
- FRMD4A (FERM domain containing 4A)
- LUC7L3 (LUC7 like 3 pre-mRNA splicing factor)
- PTMA (prothymosin alpha)
- ACTG1 (actin gamma 1)
- SYT1 (synaptotagmin 1)
- CPED1 (cadherin like and PC-esterase domain containing 1)
- DNM3 (dynamin 3)
- MAML2 (mastermind like transcriptional coactivator 2)
- TLE4 (TLE family member 4, transcriptional corepressor)
- INTS6 (integrator complex subunit 6)
- CDH13 (cadherin 13)
- LPP (LIM domain containing preferred translocation partner in lipoma)
- HNRNPH1 (heterogeneous nuclear ribonucleoprotein H1)
- HNRNPC (heterogeneous nuclear ribonucleoprotein C)
- DPH6 (diphthamine biosynthesis 6)
- ANKRD17 (ankyrin repeat domain 17)
- PTPRM (protein tyrosine phosphatase receptor type M)
- PTPRG (protein tyrosine phosphatase receptor type G)
- EFNA5 (ephrin A5)
- TPM1 (tropomyosin 1)
- UNC5C (unc-5 netrin receptor C)
- HSP90AA1 (heat shock protein 90 alpha family class A member 1)
- ARID1B (AT-rich interaction domain 1B)
- SMURF2 (SMAD specific E3 ubiquitin protein ligase 2)
- PTPN13 (protein tyrosine phosphatase non-receptor type 13)
- BMPR2 (bone morphogenetic protein receptor type 2)
- BICD1 (BICD cargo adaptor 1)
- GREM2 (gremlin 2, DAN family BMP antagonist)
- ST6GALNAC3 (ST6 N-acetylgalactosaminide alpha-2,6-sialyltransferase 3)
- PLEKHA5 (pleckstrin homology domain containing A5)
- EXOC4 (exocyst complex component 4)
- UBR5 (ubiquitin protein ligase E3 component n-recognin 5)
- DACH2 (dachshund family transcription factor 2)
- CRH (corticotropin releasing hormone)
- MACF1 (microtubule actin crosslinking factor 1)
- CEMIP (cell migration inducing hyaluronidase 1)
- FNDC3B (fibronectin type III domain containing 3B)
- SLIT2 (slit guidance ligand 2)
- TRPS1 (transcriptional repressor GATA binding 1)
- DYRK1A (dual specificity tyrosine phosphorylation regulated kinase 1A)
- BBX (BBX high mobility group box domain containing)
- IMMP2L (inner mitochondrial membrane peptidase subunit 2)
- CADM2 (cell adhesion molecule 2)
- LIMCH1 (LIM and calponin homology domains 1)
- PTPRK (protein tyrosine phosphatase receptor type K)
- TEAD1 (TEA domain transcription factor 1)
- DLG1 (discs large MAGUK scaffold protein 1)
- MEIS2 (Meis homeobox 2)
- CAMK1D (calcium/calmodulin dependent protein kinase ID)
- LRBA (LPS responsive beige-like anchor protein)
- HNRNPA2B1 (heterogeneous nuclear ribonucleoprotein A2/B1)
- THBS1 (thrombospondin 1)
- MAPK10 (mitogen-activated protein kinase 10)
- ZFAND3 (zinc finger AN1-type containing 3)
- CDK12 (cyclin dependent kinase 12)
- BPTF (bromodomain PHD finger transcription factor)
- PRKAR1A (protein kinase cAMP-dependent type I regulatory subunit alpha)
- RAD51B (RAD51 paralog B)
- IL1RAPL1 (interleukin 1 receptor accessory protein like 1)
- HDLBP (high density lipoprotein binding protein)
- NREP (neuronal regeneration related protein)
- RCOR1 (REST corepressor 1)
- CTBP2 (C-terminal binding protein 2)
- FNDC3A (fibronectin type III domain containing 3A)
- MBNL1 (muscleblind like splicing regulator 1)
- ASAP1 (ArfGAP with SH3 domain, ankyrin repeat and PH domain 1)
- B3GALT1 (beta-1,3-galactosyltransferase 1)
- PTK2 (protein tyrosine kinase 2)
- CUX1 (cut like homeobox 1)
- DKK2 (dickkopf Wnt signaling pathway inhibitor 2)
- PICALM (phosphatidylinositol binding clathrin assembly protein)
- NF1 (neurofibromin 1)
- MCL1 (MCL1 apoptosis regulator, BCL2 family member)
- PKM (pyruvate kinase M1/2)
- PALM2AKAP2 (PALM2 and AKAP2 fusion)
- QKI (QKI, KH domain containing RNA binding)
- TRIO (trio Rho guanine nucleotide exchange factor)
- LRRC7 (leucine rich repeat containing 7)
- STK38L (serine/threonine kinase 38 like)
